Gene list: CPC019 HEPG2 6H-BRD-A00420644-10.0
Species: Homo sapiens
Database: Enrichr library LINCS L1000 Chem Pert
Set type: genes differentially expressed after treatment with a drug or compound
Resource: https://clue.io/

Up-regulated or higher (42):
AGL APBB2 ARHGAP25 ATP11A ATP2A3 ATP2B3 BAHCC1 BCLAF1 BNC2 BRCA1 CARMIL1 CCKBR CCND1 CD244 CLDN7 CPM DTNA ELAVL2 ENC1 EPHA3 F7 FERMT2 GABRB3 HEATR1 HEMK1
HNF4G IL17RC IQGAP1 JPT2 LAP3 LOXL1 LRRC15 PAGR1 PRR5 PTK2B SH3BP5 SLC5A6 SNHG20 SOX11 TBC1D1 TMEM131L UTP14A

Down-regulated or lower (25):
- APOC4 (apolipoprotein C4)
- ASCL1 (achaete-scute family bHLH transcription factor 1)
- BLOC1S1 (biogenesis of lysosomal organelles complex 1 subunit 1)
- BMP7 (bone morphogenetic protein 7)
- C6orf62 (chromosome 6 open reading frame 62)
- CAPN9 (calpain 9)
- CBFA2T2 (CBFA2/RUNX1 partner transcriptional co-repressor 2)
- CDK10 (cyclin dependent kinase 10)
- CTNNA1 (catenin alpha 1)
- DECR2 (2,4-dienoyl-CoA reductase 2)
- DLGAP1 (DLG associated protein 1)
- DOCK9 (dedicator of cytokinesis 9)
- DOT1L (DOT1 like histone lysine methyltransferase)
- ECEL1 (endothelin converting enzyme like 1)
- GNAT1 (G protein subunit alpha transducin 1)
- HESX1 (HESX homeobox 1)
- ITGB3BP (integrin subunit beta 3 binding protein)
- MAP2K2 (mitogen-activated protein kinase kinase 2)
- NAV2 (neuron navigator 2)
- NCR3 (natural cytotoxicity triggering receptor 3)
- OPLAH (5-oxoprolinase, ATP-hydrolysing)
- PLPP3 (phospholipid phosphatase 3)
- SMG7-AS1 (SMG7 antisense RNA 1)
- ST18 (ST18 C2H2C-type zinc finger transcription factor)
- ZNF821 (zinc finger protein 821)
